Gene set: tanespimycin-6944
Species: Homo sapiens
Database: Harmonizome dataset CMAP Signatures of Differentially Expressed Genes for Small Molecules
Set type: small molecule perturbation
Association: gene-small molecule associations by differential expression of gene following small molecule perturbation
Measurement: gene expression by microarray

Increased expression (98):
AAGAB ADCY7 ALCAM ATP7A ATP8B2 BAG2 BTN2A2 CCNG2 CEACAM7 CHORDC1 COL5A1 COQ7 CREB3L2 CSRP2 DDIT3 DDIT4 DHRS2 DNAJA1 DNAJB1 DNAJB4 DNAJB5 DNAJB9 DNAJC12 EIF2AK3 EMSY
EPOR FCMR FGFR2 GLRX H2AC13 HERPUD1 HLA-J HMOX1 HSP90AB1 HSP90B1 HSPA13 HSPA1A HSPA1L HSPA4L HSPA5 HSPA6 HSPH1 HYOU1 IL15RA ITM2C KAT2A KREMEN2 LMF2 LRRFIP1 LSM4
MANF MKNK2 MLLT11 NAP1L2 NBL1 NEAT1 OSGIN1 P4HA2 PDE4DIP PDIA4 POPDC3 PRDX2 PRSS16 RFPL2 RGS12 RGS2 RNASE4 RP2 SDF2L1 SEC24D SEL1L SERP1 SERPINH1 SH3BGR SLC26A2
SLC7A11 SPTBN1 STC1 STX1A TAT TBX6 TES TFG TRIM5 TSPYL2 ULBP2 UNKL WDTC1 WIPI1 ZMYND8 ZNF10 ZNF165 ZNF227 ZNF318 ZNF573 ZNF682 ZSCAN12 ZSCAN26

Decreased expression (98):
MYC, ALPK1, CISH, SMAD7, KLF11, TUT7, LPGAT1, ZNF692, ACYP1, CPAP, SETMAR, RIPK4, TESK2, FZD4, PANK4, IER2, XYLT2, SLC9A2, ERF, MANBA, TSKU, PCF11, DRC8, ST3GAL1, BAHD1,
SLC6A14, ID1, IRS1, POLR3E, ACVR2B, NXT1, CTSK, TSEN2, NRIP1, XRCC2, CCS, GPR19, SLC27A6, FLT4, ID2, CASP3, EGR3, ZNF276, CNNM4, PANX1, PTPRU, HOXC11, ENDOG, ATAD3A, IFNGR2,
NPY1R, DECR2, ARMC6, SLC25A28, PRKCD, CDT1, IRX5, HOXC13, TULP4, LOC202181, ACKR3, H2AJ, SPATA2L, RBM14, EYA2, BRIP1, AOPEP, MTMR12, MPI, PLK2, NFKBIA, GPRC5C, XRCC3, CEBPA, GLCE,
KLF10, GMIP, SHB, UBIAD1, PUS1, CIAO3, SOWAHC, AP3M2, KDM5C, SYTL2, NRGN, SPINK4, CBX4, SMARCAL1, RRS1, PMS1, EGLN1, CDR2L, BPGM, ZNF23, SCO2, CUEDC1, TOLLIP
